Gene list: CPC005 MCF7 6H-ipsapirone-10.0
Species: Homo sapiens
Database: Enrichr library LINCS L1000 Chem Pert
Set type: genes differentially expressed after treatment with a drug or compound
Resource: https://clue.io/

Up-regulated or higher (10):
- AP3S2 (adaptor related protein complex 3 subunit sigma 2)
- CCKBR (cholecystokinin B receptor)
- CEP135 (centrosomal protein 135)
- DCAF8 (DDB1 and CUL4 associated factor 8)
- DSP (desmoplakin)
- ELK4 (ETS transcription factor ELK4)
- GZMK (granzyme K)
- HACL2 (2-hydroxyacyl-CoA lyase 2)
- MVB12B (multivesicular body subunit 12B)
- VIPAS39 (VPS33B interacting protein, apical-basolateral polarity regulator, spe-39 homolog)

Down-regulated or lower (20):
ALMS1, ARG2, ATG3, ATP2B3, ATP5MJ, CACNB1, CASP10, CCL5, COPE, COPS8, CTSB, EHMT1, ITGA8, RAB11B, ZNF783, ZNF787, ZNF79, ZNHIT2, ZNHIT3, ZNHIT6
